Organism: Homo sapiens
Source: Harmonizome dataset Tahoe Therapeutics Tahoe 100M Perturbation Atlas
Set type: drug perturbation
Association: gene-drug perturbation associations by differential expression of gene following drug perturbation
Measurement: gene expression by RNA-seq

Increased expression (100):
MT2A SERPINE1 TPT1 TIMP1 RPL37A RPS12 RPS8 RPL11 RPL23 HSP90B1 RPL26 AKAP12 APOA2 GBE1 RPS19 RPLP1 RPS27A RPL12 RPS6 RPL9 PLCB1 GPC3 RPL34 EIF3A GAPDH
HSPA5 RPS24 RPL31 PTMA ENO1 ITGA2 RPLP2 KDM3A RPL4 FTL PDGFB MARCKS RPS21 RPL5 RPS14 RPL35A RPL18 RPL10A RPLP0 TMSB10 RPS29 RBM39 TM4SF1 NAP1L1 RPL27
RPS3 RPS16 RPL32 RPL37 PRELID2 GOLGA4 H1-0 MACF1 NPM1 EIF1 RPL7 RACK1 APOE SLC38A1 FHIP1A ATF4 CANX FTH1 CCL20 MXI1 RPL19 AGAP1 RPS23 B4GALT5 RPS25
DTNA KIF1B RPL38 RPL13A RPS17 HLA-A PSMA7 DHRS2 RPS13 RPL7A CAMTA1 P4HA1 BNIP3 APOA1 FNDC3B PCCA HDLBP KLF6 S100A9 WSB1 ACTG1 NDRG1 ISG15 EEF1B2 RPL36

Decreased expression (100):
- IGF2 (insulin like growth factor 2)
- SERPINA3 (serpin family A member 3)
- NKD1 (NKD inhibitor of Wnt signaling pathway 1)
- GPC6 (glypican 6)
- SERPINA1 (serpin family A member 1)
- FN1 (fibronectin 1)
- MAML2 (mastermind like transcriptional coactivator 2)
- SLC38A2 (solute carrier family 38 member 2)
- DST (dystonin)
- EGR1 (early growth response 1)
- PTCHD4 (patched domain containing 4)
- A2M (alpha-2-macroglobulin)
- ITGAV (integrin subunit alpha V)
- VCL (vinculin)
- RUNX1 (RUNX family transcription factor 1)
- DNAH17 (dynein axonemal heavy chain 17)
- BMPR2 (bone morphogenetic protein receptor type 2)
- USP34 (ubiquitin specific peptidase 34)
- SAMD4A (sterile alpha motif domain containing 4A)
- FAT1 (FAT atypical cadherin 1)
- SOD2 (superoxide dismutase 2)
- RERE (arginine-glutamic acid dipeptide repeats)
- VEGFA (vascular endothelial growth factor A)
- DOCK4 (dedicator of cytokinesis 4)
- ITPR2 (inositol 1,4,5-trisphosphate receptor type 2)
- MAN1A1 (mannosidase alpha class 1A member 1)
- ZNF644 (zinc finger protein 644)
- HIVEP2 (HIVEP zinc finger 2)
- FNDC3A (fibronectin type III domain containing 3A)
- FARP1 (FERM, ARH/RhoGEF and pleckstrin domain protein 1)
- UBASH3B (ubiquitin associated and SH3 domain containing B)
- FBF1 (Fas binding factor 1)
- PHLDA1 (pleckstrin homology like domain family A member 1)
- NPAS2 (neuronal PAS domain protein 2)
- GSK3B (glycogen synthase kinase 3 beta)
- LRMDA (leucine rich melanocyte differentiation associated)
- CADM1 (cell adhesion molecule 1)
- ATP1A4 (ATPase Na+/K+ transporting subunit alpha 4)
- MBNL2 (muscleblind like splicing regulator 2)
- HNRNPA2B1 (heterogeneous nuclear ribonucleoprotein A2/B1)
- TBC1D8 (TBC1 domain family member 8)
- TPM4 (tropomyosin 4)
- EHBP1 (EH domain binding protein 1)
- ANKRD17 (ankyrin repeat domain 17)
- PICALM (phosphatidylinositol binding clathrin assembly protein)
- FOXP1 (forkhead box P1)
- C3 (complement C3)
- PDLIM5 (PDZ and LIM domain 5)
- TNS3 (tensin 3)
- SESTD1 (SEC14 and spectrin domain containing 1)
- GSPT1 (G1 to S phase transition 1)
- MALT1 (MALT1 paracaspase)
- PPP1R9A (protein phosphatase 1 regulatory subunit 9A)
- HDAC4 (histone deacetylase 4)
- PEG3 (paternally expressed 3)
- FKTN (fukutin)
- GK (glycerol kinase)
- OSBPL10 (oxysterol binding protein like 10)
- SKIL (SKI like proto-oncogene)
- PHF3 (PHD finger protein 3)
- LPGAT1 (lysophosphatidylglycerol acyltransferase 1)
- SLC4A7 (solute carrier family 4 member 7)
- ANKRD1 (ankyrin repeat domain 1)
- FCHSD2 (FCH and double SH3 domains 2)
- PTPRM (protein tyrosine phosphatase receptor type M)
- PPP4R2 (protein phosphatase 4 regulatory subunit 2)
- RNASEH2A (ribonuclease H2 subunit A)
- XRCC5 (X-ray repair cross complementing 5)
- LMCD1 (LIM and cysteine rich domains 1)
- SORBS1 (sorbin and SH3 domain containing 1)
- EML4 (EMAP like 4)
- LCOR (ligand dependent nuclear receptor corepressor)
- PKM (pyruvate kinase M1/2)
- RNF11 (ring finger protein 11)
- PDIA3 (protein disulfide isomerase family A member 3)
- LAMC1 (laminin subunit gamma 1)
- MBNL3 (muscleblind like splicing regulator 3)
- CAPZB (capping actin protein of muscle Z-line subunit beta)
- LARP4 (La ribonucleoprotein 4)
- FGL1 (fibrinogen like 1)
- STAT3 (signal transducer and activator of transcription 3)
- GRB2 (growth factor receptor bound protein 2)
- OSMR (oncostatin M receptor)
- HSPG2 (heparan sulfate proteoglycan 2)
- TXNRD1 (thioredoxin reductase 1)
- STARD13 (StAR related lipid transfer domain containing 13)
- ZNF207 (zinc finger protein 207)
- PRDM2 (PR/SET domain 2)
- LYZ (lysozyme)
- ZMYM4 (zinc finger MYM-type containing 4)
- LRCH3 (leucine rich repeats and calponin homology domain containing 3)
- JMJD1C (jumonji domain containing 1C)
- MKLN1 (muskelin 1)
- ARIH1 (ariadne RBR E3 ubiquitin protein ligase 1)
- SLC6A14 (solute carrier family 6 member 14)
- PTBP3 (polypyrimidine tract binding protein 3)
- GAREM1 (GRB2 associated regulator of MAPK1 subtype 1)
- CDPF1 (cysteine rich DPF motif domain containing 1)
- ENAH (ENAH actin regulator)
- PABPC1 (poly(A) binding protein cytoplasmic 1)

Gene set: Talc_HepG2/C3A
Talc perturbation in HepG2/C3A cell line (Tahoe Therapeutics)
